GSE171837 3 V 2 BORTEZOMIB HUMAN (part 1 of 2)
Homo sapiens, Enrichr library RummaGEO DrugPerturbations 2025

Study: GSE171837
Set type: genes differentially expressed after treatment with a drug or compound
Resource: https://rummageo.com/

Up-regulated or higher (1443):
AAK1, AARS1, AASS, ABCA1, ABCB1, ABCB6, ABCC5, ABCD4, ABCG1, ABHD17B, ABHD2, ABHD3, ABHD4, ABI3BP, ABLIM1, ACAA2, ACADVL, ACAP2, ACBD7, ACOT13, ACSF2, ACTR1A, ADAM17, ADCY7, ADD3,
ADH5, ADM2, AGA, AHSA1, AICDA, AIM2, AKAP17A, AKR1B1, ALAS1, ALDH1L2, ALDH6A1, ALDH9A1, ALKBH6, ALOX5AP, ALPK1, ALS2, AMIGO2, AMPD3, AMZ1, ANK2, ANKEF1, ANKHD1-EIF4EBP3, ANKMY2, ANKRA2, ANKRD23,
ANKRD50, ANLN, ANXA1, ANXA2, ANXA5, ANXA7, AOC1, AP2B1, AP3S2, AP4B1, AP5Z1, APOBEC3B, APOBEC3F, APOBEC3H, APOL1, APOL2, ARAP3, AREG, ARF4, ARG2, ARHGAP9, ARHGDIB, ARHGEF40, ARHGEF6, ARID3B,
ARL4D, ARL6IP1, ARL8A, ARMCX3, ARRDC3, ASB2, ASB8, ASCC1, ASCL1, ASF1A, ASNS, ASPM, ASRGL1, ATF3, ATF4, ATF7IP2, ATG13, ATG4A, ATL1, ATP10D, ATP1A4, ATP1B1, ATP2A2, ATP2B4, ATP2C1,
ATP6V0A1, ATP6V1A, ATP6V1B2, ATP6V1D, ATPAF2, AURKB, AZIN2, B4GALNT1, B4GALT1, B4GALT3, B4GALT4, BABAM1, BAG2, BAG3, BAIAP2L1, BASP1, BAZ2A, BAZ2B, BBS12, BBS9, BBX, BCAN, BCAS3, BCHE, BCL11B,
BCL2L13, BDH2, BEND4, BEND6, BEST1, BICD1, BIN1, BLACAT1, BLMH, BLOC1S2, BLVRA, BLVRB, BNIP1, BNIP3L, BRCA1, BRD8, BRF2, BRIP1, BSCL2, BSDC1, BTBD10, BTBD3, BTG4, BUB1B, BUD31,
C11orf21, C12orf60, C16orf46, C17orf58, C1D, C1orf198, C1R, C3orf18, C3orf52, C4orf33, C5orf34, C9orf72, C9orf85, CA2, CACNA1G, CACYBP, CALCOCO1, CALCOCO2, CALR, CAMK2G, CAMLG, CANX, CARD11, CARS1, CASP1,
CASP6, CASP7, CBX5, CCDC126, CCDC134, CCDC136, CCDC142, CCDC15, CCDC150, CCDC163, CCDC174, CCDC186, CCDC50, CCDC77, CCDC82, CCDC88B, CCL3, CCL3L1, CCL5, CCNB1, CCNB1IP1, CCNB2, CCNG2, CCPG1, CCR7,
CD55, CD80, CDC23, CDC25B, CDC25C, CDCA3, CDCA8, CDH18, CDH23, CDK17, CDK7, CDKAL1, CDKL5, CDKN2AIP, CDKN2B, CDKN3, CDYL2, CEBPB, CEL, CENPC, CENPE, CENPF, CENPH, CENPN, CENPO,
CEP120, CEP126, CEP170B, CEP295, CEP55, CEP57, CEP70, CEP72, CERS6, CFAP119, CFAP47, CFAP73, CFLAR, CHAC1, CHD6, CHI3L1, CHIC2, CHMP2B, CHMP5, CHORDC1, CHRNB1, CISD2, CISH, CKAP2, CKAP2L,
CKS1B, CLASP1, CLCN5, CLIC2, CLINT1, CLIP4, CLSTN3, CLU, CMAS, CMBL, CMTM7, CNOT4, CNRIP1, COBLL1, COCH, COL27A1, COLEC11, COPA, COPS8, COPZ2, CORO6, COX15, COX19, COXFA4L2, CPNE2,
CPT2, CREB3L4, CREBRF, CREG1, CRELD1, CRELD2, CREM, CRLF2, CRY2, CSNK1A1, CSNK2A2, CSRNP1, CSTB, CSTF3, CT45A10, CTNNA1, CTNNAL1, CTNNB1, CTPS2, CTSD, CTSV, CTTNBP2NL, CWC25, CWF19L2, CYB561,
CYB5R1, CYLD, CYP2R1, CYREN, CYTIP, DAB2IP, DAGLA, DAGLB, DAPP1, DBF4B, DBNDD1, DBT, DCTN2, DCTN4, DDIT3, DDR1, DDX19B, DDX27, DEDD2, DELE1, DENND4C, DEPDC1, DEPDC1B, DERA, DERL2,
DERL3, DGKA, DGKG, DHDDS, DHFR, DHRS2, DHRS7, DIAPH1, DIAPH3, DIP2C, DLC1, DLG5, DLGAP3, DLGAP5, DLX2, DNAH6, DNAJA1, DNAJB1, DNAJB11, DNAJB2, DNAJB4, DNAJB5, DNAJB6, DNAJB9, DNAJC18,
DNAJC3, DNAJC6, DNAJC7, DOK1, DOK4, DOLPP1, DPF2, DPH3, DPY19L1, DRC4, DST, DTD1, DUSP12, DYNC1H1, DYNC1I2, DYNC1LI1, DYNC2H1, DYRK4, DZIP3, E2F6, E2F7, EAF1, EAPP, ECI2, ECT2,
EDEM1, EEF1B2, EEF1G, EEIG1, EGF, EGFL7, EIF1, EIF2A, EIF2AK1, EIF3H, EIF3L, EIF4E3, EIF5, ELAPOR2, ELF3, ELF4, ELMOD1, EME1, EML5, EMP1, ENO2, ENO3, ENOX1, EPB41, EPC1,
EPHB6, EPS8, ERAP2, ERC2, ERN1, ERO1B, ERP44, ERV3-1, ESPL1, ESRP1, ETV5, EXOC8, EXOSC1, EZH2, FAAH2, FAF2, FAHD2A, FAM107B, FAM114A1, FAM135A, FAM13A, FAM171B, FAM219A, FAM229A, FAM229B,
FAM3C, FAM53C, FAM90A1, FANCD2, FANCG, FANCI, FASN, FASTKD5, FBXO16, FBXO30, FBXO32, FCHSD1, FECH, FER, FGD3, FGF13, FHIP2A, FIGNL1, FLYWCH1, FNBP1L, FOSL2, FRAS1, FRG1, FRRS1, FRY,
FRYL, FST, FTH1, FXR1, FYN, FZD1, FZR1, GAB2, GABARAPL1, GABPB1, GADD45A, GARS1, GATA3, GATB, GCH1, GCLC, GCLM, GCNT2, GCNT3, GDAP1, GDF15, GFM1, GFPT1, GGH, GGNBP2,
GGT1, GGT7, GHITM, GINS3, GLB1, GLG1, GLRX, GLUL, GMPR2, GNS, GOLGA6L9, GOLPH3L, GOLT1A, GOT2, GPAT3, GPATCH2L, GPATCH3, GPT2, GREM2, GRID1, GRIPAP1, GRK3, GSDMC, GSN, GSR,
GSTCD, GSTZ1, GTF2B, GTF3C3, GTF3C5, GTPBP2, GTSF1, H1-2, H1-4, H1-5, H2AC11, H2AC20, H2AC25, H2AC6, H2AZ1, H2BC11, H2BC12, H2BC17, H2BC21, H2BC26, H2BC4, H2BC9, H3-3B, H3-7, H3C7,
H4C15, HADHA, HARS1, HASPIN, HAUS4, HAUS8, HAX1, HBP1, HDHD3, HDLBP, HELB, HERC5, HERPUD1, HEXA, HEXIM1, HEYL, HHEX, HIF1A, HIF1AN, HJURP, HLA-B, HLA-C, HMGB2, HMGN2, HMGN5,
HMMR, HMOX1, HNRNPA1, HNRNPL, HOXA1, HOXC6, HOXD10, HPCAL4, HROB, HSD17B11, HSD17B12, HSP90AA1, HSP90AB1, HSP90B1, HSPA13, HSPA1A, HSPA1B, HSPA2, HSPA4L, HSPA5, HSPA6, HSPA8, HSPA9, HSPD1, HSPH1,
HTATIP2, HUWE1, HYOU1, ID2, IDH1, IER3, IFI27L1, IFI27L2, IFI44, IFIT3, IFRD1, IGBP1, IGHMBP2, IGSF1, IL10RA, IL15, IL1RAP, IL23A, IL2RB, ILDR2, IMMT, ING1, ING3, ING4, INHBC,
INHBE, INKA2, IP6K2, IQGAP1, IQGAP2, IQGAP3, IQSEC3, IRAK2, IRAK4, IST1, ITGAE, ITGAV, ITGAX, ITGB1BP2, ITPKC, ITPR1, JAKMIP2, JAM2, JOSD1, JUN, KAZALD1, KCMF1, KCND1, KCNH1, KCNIP3,
KCNJ10, KCNN3, KCNS3, KCTD10, KCTD6, KCTD7, KCTD9, KDELR3, KDM2A, KDM3A, KDM4A, KDM6A, KDM6B, KIAA0319, KIAA0513, KIAA1143, KIAA1671, KIF14, KIF15, KIF18B, KIF1B, KIF20A, KIF21A, KIF22, KIF24,
KIF2C, KIF3C, KIF4A, KIF5C, KLF3, KLF6, KLF9, KLHDC7B, KLHL21, KLHL3, KNL1, KPNA2, KRABD4, KRT8, KSR1, LACC1, LCP2, LDHD, LEFTY2, LGALS1, LGALS3, LGALS9C, LHX3, LILRB4, LIMS1,
LIN28B, LIN52, LIN54, LIPH, LMBR1L, LONP1, LPCAT2, LPIN2, LRIF1, LRP12, LRRC1, LRRC37B, LRRFIP2, LRRIQ1, LTA4H, LURAP1L, LY9, LZTFL1, MACO1, MAFG, MAGI3, MAGT1, MAIP1, MAML2, MAN1A2,
MANF, MAP1LC3B, MAP1LC3B2, MAP3K15, MAP3K8, MAP4, MAP7, MAPK6, MAPK7, MAPRE2, MAPRE3, MARCHF6, MARS1, MAST4, MBD4, MBNL2, MBOAT1, MBOAT2, MCF2L, MCOLN3, MDGA1, MDH1B, MDK, MDM2, MED10,
MED13, MED31, MED8, MEI1, MELK, METAP2, METTL17, MFAP3L, MFGE8, MGME1, MGST3, MICAL2, MICU1, MINDY4, MIS12, MISP3, MKRN1, MKRN2, MLC1, MLH1, MLLT11, MMP1, MNMIP1, MOCS2, MOK,
MORF4L2, MOSPD1, MPP2, MPP7, MPZ, MPZL2, MRNIP, MRO, MRPL10, MRPL37, MRPL40, MRPL45, MRPL9, MRPS11, MRPS5, MRPS9, MSN, MSRB1, MSTO1, MTA3, MTHFD2, MTMR14, MTMR2, MTO1, MXD1,
MYH15, MYL6B, MYO18A, MYO18B, MYO6, N4BP2L2, NABP1, NAMPT, NAP1L1, NAPB, NAT8, NATD1, NAXD, NBAS, NBPF11, NBR1, NCAM1, NCAPG, NCAPG2, NCBP3, NCF2, NCKAP1L, NCS1, NDRG1, NDRG4,
NECTIN2, NEDD4L, NEK1, NEK2, NEO1, NFE2L1, NFKBIZ, NFU1, NFXL1, NIBAN1, NIPAL1, NIPAL4, NIT2, NLRP1, NLRP7, NMI, NPC1, NPEPPS, NPLOC4, NQO1, NQO2, NR4A1, NR4A2, NRAS, NRDE2,
NRGN, NRP2, NSFL1C, NSUN4, NT5C2, NT5DC2, NUCB1, NUCB2, NUF2, NUMA1, NUMB, NUP62CL, NUSAP1, NXF1, NXPE3, OASL, OBSCN, OCIAD1, OCIAD2, OPTN, OS9, OSBP, OSBPL2, OSBPL3, OSER1,
OSGIN1, OTULINL, OXCT1, P2RX7, P4HA2, P4HB, PABIR3, PABPC1L, PACSIN2, PAIP2B, PALLD, PANX2, PARP14, PARP4, PARP8, PASD1, PCBD1, PCDHA10, PCDHB2, PCDHB6, PCDHB8, PCGF2, PCK2, PCLAF, PCNT,
PCTP, PCYT1A, PDCD4, PDCL, PDE4B, PDE4D, PDGFRB, PDIA3, PDIA4, PDIA6, PDP2, PELI3, PELO, PEX11A, PFKFB3, PFN2, PGGHG, PGM2L1, PGRMC1, PHACTR4, PHC1, PHF1, PHGDH, PHKB, PHTF1,
PI4K2A, PIGA, PIK3CG, PIK3IP1, PIR, PISD, PJA1, PLA2G2D, PLAA, PLAAT2, PLAAT3, PLAAT4, PLAUR, PLCD1, PLCG1, PLCXD2, PLEKHA2, PLEKHB1, PLEKHB2, PLEKHM3, PLEKHO2, PLIN2, PLK4, PLOD1, PLPP1,
PLPP3, PLRG1, PLS1, PLXND1, PMAIP1, PNMA6A, PNPLA8, POC1B, POC5, POLA2, POLK, POLL, POLR2C, POLR2M, POLR3C, PPFIBP1, PPHLN1, PPM1B, PPM1D, PPP1R12A, PPP1R15A, PPP1R18, PPP1R3D, PPP2R1B, PPP2R5B,
PRDX5, PRICKLE2, PRIM1, PRKAB2, PRKCQ, PRKCZ, PRKD2, PRMT2, PROS1, PRPS1L1, PRR11, PRR33, PRSS16, PRSS2, PSAT1, PSMA1, PSMA4, PSMA5, PSMA6, PSMA7, PSMB2, PSMB3, PSMB4, PSMB5, PSMB6,
PSMB7, PSMC3, PSMC3IP, PSMC4, PSMC5, PSMC6, PSMD1, PSMD10, PSMD11, PSMD12, PSMD13, PSMD14, PSMD2, PSMD4, PSMD6, PSPH, PTBP2, PTGES2, PTPRC, PTPRJ, PTPRM, PTPRS, PTTG1, PXDN, PYDC1,
QPRT, R3HCC1L, RAB15, RAB27A, RAB2B, RAB31, RAB33B, RAB39B, RAB3GAP1, RAB5A, RAB5B, RAB5IF, RACGAP1, RAD18, RAD51AP1, RAD51C, RAD9A, RALB, RANBP10, RAP2B, RASAL1, RASSF6, RASSF8, RBBP7, RBM11,
RBM15, RBM20, RBM22, RBM48, RBM5, RCC1L, RCC2, RCN1, RELT, REPS2, REXO2, REXO5, RGS1, RGS2, RHEBL1, RHOF, RIMKLB, RIOK3, RIPK3, RMI2, RNASEL, RND1, RNF10, RNF115, RNF138,
RNF181, RNF19B, RNF25, RNFT2, RNPEP, ROM1, RPA3, RPAP3, RPL15, RPL22L1, RPL3, RPL5, RPLP0, RPN1, RPN2, RPS20, RPS6KC1, RPSA, RRM1, RRM2, RSRC2, RTCA, RTCB, RTKN, RTKN2,
RTN3, RTTN, S100A10, S100A11, S100A2, S100A4, S100A6, SAAL1, SACK1D, SACK1G, SAGE1, SAMD9L, SANBR, SARAF, SARS1, SART3, SAV1, SCD5, SCN4A, SCN8A, SCPEP1, SDC4, SDCBP, SDF2L1, SEC11A,
SEC13, SEC16B, SEC24D, SECISBP2L, SEL1L3, SELENOK, SEMA4F, SEMA6C, SEPHS2, SEPSECS, SERINC2, SERPINB8, SERPINH1, SERPINI1, SESN2, SESN3, SETD5, SFTPA2, SFXN5, SGK3, SGO1, SGSM1, SH2B3, SH3BGRL2, SH3BP5L,
SHC1, SHCBP1, SHMT2, SHPK, SHTN1, SIAE, SIRPA, SKA1, SKAP2, SLAIN2, SLC10A7, SLC16A6, SLC18B1, SLC1A3, SLC20A1, SLC25A15, SLC25A37, SLC25A51, SLC25A6, SLC27A6, SLC2A3, SLC35B1, SLC35F6, SLC38A1, SLC38A6,
SLC39A14, SLC3A2, SLC66A1, SLC6A9, SLC7A11, SLC8B1, SLC9A9, SLC9D1, SLCO2B1, SLCO4C1, SLMAP, SLTM, SLU7, SMARCD1, SMCR8, SMPDL3B, SNPH, SNRPN, SNX10, SNX33, SNX5, SNX9, SOAT1, SOCS6, SOD1,
SORBS1, SORD, SOS2, SPAG5, SPATA31C2, SPATS2, SPATS2L, SPC25, SPECC1, SPEG, SPICE1, SPTA1, SPTAN1, SPTBN1, SPTLC2, SQOR, SQSTM1, SRFBP1, SRGAP2B, SRGN, SRXN1, SSX2, SSX2B, SSX4, SSX4B,
ST13, STAM, STARD3NL, STAT2, STEAP1, STIL, STIP1, STK38L, STK40, STMN1, STX3, STX5, SUCLG1, SUGT1, SULT1A1, SUPT6H, SUPT7L, SYNPO2, SYT12, SYTL1, SYTL3, TAC4, TACR1, TAF7, TAF9,
TALDO1, TANGO2, TAX1BP1, TBC1D1, TBC1D15, TBC1D19, TBC1D23, TBC1D3L, TBCA, TBCE, TBL1X, TBX21, TCAF1, TCAF2, TCEA1, TCF19, TCN2, TCP11L1, TCTA, TDO2, TES, TESK1, TEX14, TEX19, TFDP2,
TFE3, TFG, THEMIS2, THOC3, TIGIT, TJP2, TK1, TLCD4, TLR6, TLX2, TM7SF3, TMBIM1, TMBIM6, TMEM106C, TMEM107, TMEM132A, TMEM144, TMEM14C, TMEM154, TMEM156, TMEM209, TMEM255A, TMEM41B, TMEM50B, TMEM54,
TMEM59, TMEM79, TMEM87A, TMOD1, TMPRSS3, TNFRSF10B, TNFRSF1A, TNIK, TNNC1, TNNT1, TOE1, TOMM34, TOP2A, TOPORS, TOX4, TP53, TP53I3, TPD52L2, TPGS2, TPM3, TPP2, TPT1, TPX2, TRAF1, TRAF6,
TRAIP, TRANK1, TRAT1, TRIB3, TRIM16, TRIM31, TRIM5, TRIP12, TRMT10A, TRMT112, TRMT2B, TROAP, TRPM2, TRPM8, TSC22D3, TSPAN12, TSPAN13, TSPAN9, TSPYL2, TSTD1, TTC1, TTC22, TTC39A, TTC39C, TTC8,
TTLL7, TUBA1A, TUBA1B, TUBA1C, TUBA4A, TUBB2A, TUBB2B, TUBB4A, TUBB4B, TUBB6, TUFT1, TXNL1, TXNL4B, TXNRD1, TYRO3, UBB, UBC, UBE2E3, UBE2H, UBFD1, UBQLN1, UBR1, UBR2, UBR3, UBR4,
UBXN4, UCHL1, UFD1, UGDH, UGGT1, UNC119B, UNC13D, UNKL, UPF3B, UPP1, USP11, USP14, USP27X, USP3, USP47, USP51, VAMP1, VCP, VEZT, VGLL4, VIPAS39, VIPR1, VMP1, VPS11, VPS45,
VSIG2, VWA5A, WARS1, WASF1, WDR11, WDR41, WDR44, WDR45, WDR48, WIPF1, WIPI1, WSB1, YARS1, YBX3, YPEL2, YPEL5, YWHAG, ZBED3, ZBTB43, ZCCHC17, ZCCHC8, ZEB1, ZFAND2A, ZFAND5, ZFP57,
ZFP69B, ZFR, ZFYVE1, ZHX2, ZMYND8, ZNF10, ZNF165, ZNF189, ZNF197, ZNF222, ZNF235, ZNF253, ZNF3, ZNF346, ZNF350, ZNF385A, ZNF410, ZNF462, ZNF473, ZNF484, ZNF496, ZNF503, ZNF589, ZNF613, ZNF619,
ZNF621, ZNF622, ZNF669, ZNF670, ZNF695, ZNF736, ZNF772, ZNF774, ZNF823, ZNF829, ZNF844, ZNF879, ZNF93, ZNHIT3, ZRSR2, ZW10, ZWINT, ZYX

Down-regulated or lower (1671):
PEX2, GYS1, KDM2B, PTPRG, ELOVL6, GNB4, PTEN, SCARB2, SERPINB9, MCM9, LSM14A, PLCL2, ABCB9, ATP5MC3, UBE2E2, TPD52, RAPGEF1, TTPAL, METTL5, PITPNC1, PPP1R16B, CHML, CTU2, STARD5, ADGRE5,
MVP, TGFBRAP1, GOLGA8S, TTC19, CD70, EI24, THADA, PTCH1, TFCP2, MBNL3, CPT1A, KIAA1217, OXSR1, ILRUN, MTDH, POFUT1, NAT14, TARDBP, RNGTT, LATS1, ZDHHC14, PDGFA, MPND, TMEM147, SLC41A3,
CLOCK, TRABD2A, UBE2G1, IARS2, LGALS8, JCHAIN, TCF7L2, POLR2H, CD99L2, RUVBL2, QPCTL, TSC2, BLTP3A, SOCS4, MYO9B, RFX7, COX6B1, TYK2, DCTPP1, MIB1, PIP5K1C, SIN3B, ABCA3, UCK2, COX11,
MICOS13, RWDD1, BRIX1, PUM3, EIF2B1, CRTAC1, SDC1, TRAPPC9, PEX10, BTN3A2, EIF3A, SLC25A42, EFR3B, EBPL, ZNF480, ADGRL1, ADAMTS12, ZDHHC2, ERCC2, CD46, CNOT7, NOP16, TTC27, GTPBP3, USP48,
ABCD2, KLF16, SPATC1, FAM81A, EXTL3, SINHCAF, GCN1, LTBP4, CCDC88C, SORL1, CUTA, STK38, PPARGC1B, EBNA1BP2, RBM12, USP36, GOLPH3, GTF2E2, RAB10, AGPAT3, SEC14L2, PABPC4, GIPC1, SLAIN1, MGA
